Gene set: Rod1 Ptbp3 Cotranscriptionally Aid-Loading GSE94662 1
Species: Mus musculus
Database: Enrichr library RNAseq Automatic GEO Signatures Mouse
Study: GSE94662
Set type: genes differentially expressed between conditions of a GEO RNA-seq study

Up-regulated or higher (249):
Gbp2, Cd3e, Orai2, Gm42857, Kbtbd11, H2-Ab1, Kif21b, Tnfrsf4, Arhgef18, Tgfbi, Gm7293, Iglv2, Mcm4, Slpi, Akap13, H3c15, Pik3r5, Sytl3, Itga4, Tgtp1, Rps3a1, Zfp101, Als2cl, Igkv9-120, Celf2,
H2ax, H1f5, 2410002F23Rik, Csf2rb, Fscn1, Gvin1, Med23, Pld4, Noct, Hif1a, Lfng, Tnfrsf8, Tbc1d4, Son, Gm17334, Ipcef1, Abi3, Slc7a11, Serp1, Gbp8, Cacna1e, Ptprc, Tln1, Rps28, Igkc,
Gpr132, Aak1, Tnfrsf9, Lef1, Gramd1b, Marcks, Cxcl3, Ikzf1, Runx2, Serpinb9, H3c1, Sell, Fcrl5, Prex1, Itgal, Tnfsf8, Sqstm1, Hjurp, Dgka, Slc12a7, Ccl22, Ighv11-2, Rapgef1, Rps21, B4galnt1,
Scd1, Ighg2b, Uhrf1, Traf1, Ywhaz, Atf5, Thy1, H4c1, Csf2rb2, Eif2s3x, Arhgap1, Il1b, Hnrnpf, Il2ra, Rpl37, Il2rb, Scd2, Itk, Cd82, Creb5, Thrap3, Gbp4, Pcna, Rpl32, Nopchap1,
Rps26, Lcp2, mt-Co2, Rps6, H3c7, Psd, Prkca, Plxnd1, Adam19, Cd2, Arhgap45, Prkcq, Edem1, Limd2, Ern1, Zeb1, Cd52, S1pr1, Ighv4-2, Chtf8, Fgl2, Itgam, Frmd8, Myo1g, Pabpc1,
Rplp0, Cep85, Ighv3-2, Tlcd1, Ccnd2, Klf6, Spata13, Socs1, Cd80, Apobec3, Igha, Resf1, Flnb, Ubc, Nfkb2, Rbpj, Smc4, H3c2, Ighm, Rps12-ps3, Rab3gap1, Chd3, Rrm2, Rabggtb, Rrbp1,
Btg1, Avil, Myh9, Stab2, Sun2, Actg1, Etv3, Mki67, Kcnab2, Abcb1a, Arl4c, Ntng2, Srp54a, Adcy6, Tyms, Sema7a, Ddx6, Fyb1, Ltb, Tnfaip3, Caps2, Tapbpl, Mbnl1, Sting1, Ccdc88b,
Stk10, Gabpb2, Il27ra, Slc7a1, Ubb-ps, Abca1, Irf5, Prdm1, Lcp1, Sik1, Rgs3, Gmip, Ms4a4b, Ttn, Inpp4b, Tuba1b, Dock10, Ncoa2, St3gal1, Tent5c, Rps13-ps2, Ahnak, Tnc, Cd44, Il12rb2,
Gm15500, H3c3, Rasgrp1, Hnrnpa1, Kmt2a, Nrp2, Bcor, Ms4a6b, Mmp14, Cd74, Niban1, Gm4149, Gm26992, Cfp, Cacnb3, Erdr1x, Atp2a3, Tap2, Pclaf, Wdr1, H2bc9, Tulp4, Itgb7, Chd9, Ikbke,
Dll4, Klf13, Flna, Gm2423, Notch2, Bcl11b, Actb, Spag5, Irf1, Tcf7, Slamf6, Zfp36l2, Cbx7, Cxcr3, Pim1, Fnbp1, Dock2, Bhlhe40, Txnrd1, Marchf3, Esyt1, Rasa3, Nfkb1, Jade2

Down-regulated or lower (250):
1600014C10Rik Abcb4 Ahcyl Ahnak2 Aldh2 Aldoa Arhgef40 Armc9 Arrdc3 Bach2 Bcl2 Bdh2 Blk Btla Camk2b Card11 Ccng1 Ccnl2 Ccz1 Cd22 Cd300lf Cd37 Cd72 Cep89 Cirbp
Coro7 Crebzf Csk Daxx Ddx17 Dhx16 Dot1l Ebf1 Egr1 Eif2s3y Eif4a1 Eif4a2 Eif4g2 Fam193b Fbxl19 Fbxl5 Fcmr Fcrla Fggy Fos Fyco1 Galntl6 Gm10052 Gm10076 Gm10163
Gm10275 Gm10295 Gm12174 Gm21769 Gm4332 Gm4342 Gm5312 Gm6136 Gm7336 Gm8199 Gm8369 Gngt2 Grina Grm6 Gtf2ird1 Gtpbp2 H1f2 H1f4 H2-D1 H2-K2 H2-Oa H2-Ob H2-Q10 H2-Q2 H2-Q4
H2-Q5 H2-Q6 H2-Q7 H2-T11-ps H2-T13 H2-T22 H2-T23 H2-T24 H2-T5 H2-T7 H3f3b H4c3 Haao Hba-a2 Hbb-bs Hdac7 Hddc3 Helz2 Hivep3 Hk3 Hspa1a Hspa1b Hspa5 Htt Ier2
Ifi204 Ifi209 Ifi211 Ifi27l2a Ifit2 Ift172 Irag2 Irf7 Irf8 Irgm2 Itpr2 Jak3 Jun Jund Kdm5d Kif24 Sco1 Klc1 Lag3 Lars2 Lbh Lhfpl2 Lingo1 Lmbrd1 Lrrc17
Lrrc8d Luc7l2 Map3k5 Mctp2 Mgat1 Mrps14 Msh5 mt-Co1 mt-Nd5 Mtrnr2l7 Mx1 Mx2 Ncapd2 Ndufb2 Nlrc5 Nol3 Nop53 Nop56 Nos2 Npc2 Npm1 Nr4a1 Nucleolin Oard1 Oas3
Oaz1 Pdia6 Pfkp Phf11b Pik3ap1 Pkm Pml Pold4 Ppan Ppcdc Ppp3cc Psrc1 Ptbp1 Ptbp2 Ptk2b Rabgap1l Rasa4 Rbm12b1 Rcc2 Rgl1 Rhob Rnf213 Rnf225 RP23-238J3.1 Rpl10
Rpl12 Rpl13-ps3 Rpl13a Rpl17-ps10 Rpl18 Rpl27a Rpl3-ps1 Rpl30 Rpl5 Rplp2 Rps13 Rps14 Rps18-ps6 Rps19-ps6 Rps2 Rps20 Rps23 Rps23-ps1 Rps27a Rps3 Rps7-ps3 Rpsa-ps10 Rsad2 S100a9 Samhd1
Sdc3 Sfi1 Sh2b2 Slamf7 Slc16a3 Slc25a5 Slfn4 Slfn5 Smg6 Snn Snrpb Sorl1 Sp140 Srrm2 St6galnac4 Stat2 Stoml1 Stx16 Syne3 Synpo Tesk1 Tg Thbs1 Themis2 Tmc4
Tmem184b Tmem38b Tnpo2 Tpt1-ps6 Trim14 Trim25 Trim30a Trim30d Tspan13 Tspoap1 Txnip Usp18 Usp53 Utrn Vars1 Vav3 Vegfa Vmp1 Wnk2 Wsb1 Xaf1 Zbtb32 Zfp516 Zfp994 Zfpm1
